Organism: Homo sapiens
Source: Enrichr library LINCS L1000 Chem Pert Consensus Sigs
Set type: genes differentially expressed after treatment with a drug or compound
Resource: https://maayanlab.cloud/sigcom-lincs/#/Download

Up-regulated or higher (245):
ACAT2, ADA, ADD3, ADH1C, ADIRF, AGPS, AHNAK2, AK4, AKR1B10, AKR1C3, ALDH5A1, ANG, ANPEP, ANXA1, APOA1, APOA2, AQP9, AREG, ATF4, ATP5MC2, AZGP1, B4GALT6, BEX1, BIK, BPHL,
CA12, CA2, CALML3, CALML4, CBR3, CDC20, CDC25B, CEACAM1, CEP57, CHEK2, CKS2, CLC, CLCA4, CLEC11A, CLNS1A, COL3A1, CPOX, CRABP2, CRYAB, CXCL1, CXCL12, CXCL3, CXCL6, CXCL8, CYP26B1,
CYP3A5, CYP4F3, DAPK1, DAXX, DCK, DDX21, DEFB1, DNAJC9, DNTT, DPH5, ECM1, EEF1E1, EIF3M, EIF4EBP1, EIF5, EIF5A, EREG, ESRP1, F12, FABP1, FABP5, FCER1A, FCGBP, FERMT1, FGFR3,
FLG, FOSL2, GATA6, GBP1, GCFC2, GGH, GINS1, GNL3, GOLT1B, GPX1, GPX2, GRAMD1C, GSTO1, GTPBP8, HACD3, HBB, HEATR1, HIC2, HLA-DRA, HMGCS2, HMOX1, HS3ST1, ID4, IFI16, IFI44,
IFIT1, IL1RN, IMPDH2, IVNS1ABP, JPT1, KDM3A, KLF6, KLK10, KLK11, KLK13, KLK5, KLK6, KLK7, KLK8, KRT13, KRT14, KRT20, KRT23, KRT5, KRT6A, LMCD1, LSM2, LSM5, LST1, LY6D,
MAL, MCTS1, MED7, MME, MMP11, MRPL35, MRPS16, MRPS30, MSN, MT1F, MT1HL1, MYCL, NDC1, NDN, NDUFAF4, NIP7, NMI, NPY1R, NQO2, NRIP3, NRN1, NT5E, NUBPL, NUP85, NXT1,
OIP5, OXA1L, OXSM, PAK1IP1, PCCB, PCK1, PCLAF, PDZK1, PDZK1IP1, PEG3, PF4, PGAM1, PHLDA1, PI3, PLAC8, PLGRKT, PLK1, PLSCR1, POLE2, PPBP, PPIF, PRPF4, PSMG1, PTBP3, PTX3,
RAB38, RABEPK, RANBP1, RAPGEFL1, RARRES1, RBM34, RBP1, RBX1, RFC5, RGCC, RHCG, RMND1, RNF128, RNF5, RPA3, RPIA, RPL10, RPL14, RPL26, RPP40, RPS5, RWDD3, S100A14, S100A7, SCGB2A2,
SCN3A, SCO2, SCUBE2, SEC61G, SELENOP, SELL, SERPINA1, SERPINA3, SERPINB1, SERPINB2, SERPINB3, SERPINB4, SLC2A3, SMAGP, SMIM8, SNRPG, SORD, SPON1, SPRR3, SRC, STEAP1, STK10, SULT1B1, TAL1, TBL1XR1,
TBXA2R, TEX30, TF, TGIF1, TM4SF1, TMEM176B, TMEM45A, TNFAIP6, TNNT1, TRIM29, TSPO, TUBB2A, TXN, TYRP1, UBE2C, UGT2B17, UQCRH, XPNPEP1, ZFP36L2, ZNF32

Down-regulated or lower (250):
IFT57, ORAI3, C3, TMX4, SOBP, TACC1, SDC2, DAB2, SC5D, P3H2, MAN2A1, DLC1, EPS15, DMD, INPPL1, COL4A2, FILIP1L, IL11, PHACTR2, NBEA, TPPP3, CD37, ADCY9, DNM1L, LPIN1,
BTBD3, GALNT2, FEZ1, LRBA, SIGLEC1, XYLT1, EIF4G3, C4BPA, NUAK1, CCN1, ADAMTS1, LPCAT1, FSD1, NELL2, GRN, HSPB8, ANOS1, GDE1, HLA-DQB1, SFTPD, PMP22, NPTX2, C2CD2, CASP3, SYT17,
SLPI, CD320, ARHGAP17, PALLD, FUCA1, SLIT2, EMID1, MARCO, CHERP, FLNA, CTSZ, USP47, TSPAN8, GUSB, PFKM, ADGRF5, GNA11, RABEP2, SEC14L1, CCL21, S100A11, SCGB1A1, TGFB1, CTDSP2, SFRP1,
NR4A1, MAOA, LRP5, CTSC, C7, PIEZO2, COL9A2, MGP, SESN1, NAPA, CD4, SEMA3C, KRT7, CTSA, ASS1, THSD7A, CD70, SOCS1, TNS3, COG7, RELB, DEXI, TENM3, TM7SF2, TMEM132A,
DST, CYP1B1, IGF2R, SLAMF1, ADARB1, SFTPB, TXNIP, TACSTD2, SCPEP1, TGFBI, NUPR1, STIMATE, CLU, LAMB1, ABCG1, BRD4, RGS4, COL7A1, MET, OSBPL10, CD72, RFX5, NEO1, NDNF, IL7R,
PRDX2, STUB1, EDNRA, PLXNC1, RPS6KA1, PRSS8, DLK1, ATP2A3, PLTP, LDOC1, DEPTOR, CHD4, SFTPC, IKZF1, GATA2, RERE, C1QA, GNAS, VLDLR, G6PD, METRN, GULP1, LIMCH1, TIMP1, PLAAT3,
SEL1L3, FBN2, PDPK1, TCAF1, MYO6, KIF5C, CD55, NVL, SPOCK1, IARS2, OPN3, TBX2, USP7, GREM1, PLCB1, ESYT1, PTCH1, BASP1, CSRP2, PAPSS2, DLD, COL4A3, PAM, COCH, EFNB2,
SFTPA2, TMC5, PTK2, DEGS1, VEGFC, CADM1, PEG10, NR2F1, ACP2, WDTC1, DIPK1A, GAS6, AK1, ACTN4, CAPN1, MECOM, TCF4, CCL5, RBPJ, CYB5R1, HMGN3, MVP, EPS8, CD63, DDAH1,
CCL18, SORL1, MOXD1, ATP8A1, PAX5, CD163, MMP9, RGS16, SLC12A2, SMPD1, MEST, FZD2, MXD4, CXCL13, TMT1A, COL4A5, CCL19, PLD3, UCP2, CPM, CDK19, CSRP1, KANK2, IKBKE, ABCA3,
CSGALNACT1, RTN1, WWC3, P4HTM, MEIS1, AIM2, TGM2, COL15A1, LAMP5, STAP1, AGR2, TARP, ACTG2, LMO3, ACSL1, ATP6V0D1, SSX1, PBXIP1, ARL6IP5, LY86, VWF, NXN, SIDT2, C1QB, NOTCH2

Set: Indometacin
